Organism: Homo sapiens
Source: Harmonizome dataset LINCS L1000 CMAP Signatures of Differentially Expressed Genes for Small Molecules
Set type: small molecule perturbation
Association: gene-small molecule associations by differential expression of gene following small molecule perturbation
Measurement: gene expression by L1000 assay

Increased expression (118):
NLRP2, KCNMA1, IGKC, FOXO4, PRRC2C, MME, SC5D, NPTX2, GALNT7, BASP1, MMP12, IFRD2, RELB, GOLM1, GALC, AMIGO2, AAMDC, ME1, PALLD, TMPRSS3, DNAJC12, TFF1, SYT1, ICAM1, H2AC6,
RARRES1, SFRP4, IGL, TUSC3, ACSL3, BCL2A1, COTL1, STXBP1, COL15A1, ID2, TPM2, CXCL13, SCPEP1, BHLHE41, LRP10, DHRS3, GPR137B, COL3A1, IFIT1, IQGAP1, CREG1, ST3GAL5, CDKN1A, RETREG1, OPTN,
F13A1, PAK1, MYO6, ERBB4, ARHGEF3, FADS3, STOM, SOX9, LGMN, IRF9, ABCG1, UCHL1, PFKM, RUNX3, TUBA1A, VWA5A, HPCAL1, CREM, KRT17, FBN2, CD52, TPP1, CTSB, DAB2, DUSP6,
WNT5A, AKAP12, NEFH, KCNN4, SULF1, GALNT1, COL1A1, ADGRE2, TPD52, PLA2G2A, PHLDA2, CYP1B1, RPS6KA1, RAB31, FEZ2, SLC1A1, PLPP1, SLC2A5, MAN1C1, SPON1, CDH11, YPEL5, HMG20B, MMP9, 1060P11.3,
ALDOC, PAPSS2, BAMBI, NEBL, PEG3, MS4A4A, ZMAT3, CDC42BPA, HOXA10, RHOQ, XIST, MXI1, FCGR2A, MLF1, SNX11, ISG15, MMP7, MX1

Decreased expression (87):
ACAT1, ADI1, AK4, AKR1B10, AKT1, ALCAM, ALDH2, ANP32E, APOA2, APOB, APOH, AQP3, ARL6IP1, ATMIN, BIRC5, CA12, CCNA2, CDK1, CENPB, CHAC1, CSNK1A1, CYP4B1, DCK, DDX3Y, DEFB1,
DHRS2, DKK1, DLC1, DLK1, DNAJB2, EIF1AY, EIF5A, ELOVL2, ELP5, EPN2, ERBB2, FABP5, FGFR2, FGFR3, FGG, FLG, GLOD4, GPSM2, GRWD1, HMGA2, HMGB2, HMGB3, HNRNPA2B1, IGHD, JPT2,
KANK1, KDM5D, KRT15, KRT19, KRT5, LGALS3BP, LY6D, MAD2L1, MAOA, MAPK13, NETO2, NR1H2, NSD2, NUP62, OBSL1, PKP1, PLK1, POLE2, PRELP, PSMB3, PXMP2, RANBP1, RELN, RPS4Y1, S100A12,
SELENBP1, SERPINB2, SNRPB, SNRPB2, SPRR1A, SUV39H1, TP53, TPSAB1, TPSB2, U2SURP, UBE2C, VCAN

Gene list: BRD-K16485616_mocetinostat_HEPG2_24_h_1.11_um
